# CPC005 MCF7 6H-i-ome-ag 538-10.0

Organism: Homo sapiens
Source: Enrichr library LINCS L1000 Chem Pert
Set type: genes differentially expressed after treatment with a drug or compound
Resource: https://clue.io/

Up-regulated or higher (6):
- ADGRB1 (adhesion G protein-coupled receptor B1)
- AP3S2 (adaptor related protein complex 3 subunit sigma 2)
- BAHD1 (bromo adjacent homology domain containing 1)
- DSN1 (DSN1 component of MIS12 kinetochore complex)
- GLP2R (glucagon like peptide 2 receptor)
- KRIT1 (KRIT1 ankyrin repeat containing)

Down-regulated or lower (15):
DMP1, NALF2, DLEC1, ZNF821, EYA2, TBC1D1, ZNF83, PIGH, EXT1, CASP1, FBXO9, APIP, NR4A3, IPO9, CD69
